Set: CRCGN015_MCF10A_48H:F18
Species: Homo sapiens
Database: Harmonizome dataset Carcinogenome Chemical Perturbation Carcinogenicity Signatures
Description: oxymetholone 11.33 um perturbation at 48 h in MCF10A (Carcinogenome)
Set type: small molecule perturbation
Association: gene-small molecule perturbation associations by differential expression of gene following small molecule perturbation
Measurement: gene expression by L1000 assay

Increased expression (5):
- PRKCQ (protein kinase C theta)
- GRB10 (growth factor receptor bound protein 10)
- TLCD3A (TLC domain containing 3A)
- EPHB2 (EPH receptor B2)
- GOT2 (glutamic-oxaloacetic transaminase 2)

Decreased expression (12):
- CDC20 (cell division cycle 20)
- MRPS16 (mitochondrial ribosomal protein S16)
- RPS5 (ribosomal protein S5)
- GGPS1 (geranylgeranyl diphosphate synthase 1)
- RBM34 (RNA binding motif protein 34)
- NOP53 (NOP53 ribosome biogenesis factor)
- SEC24C (SEC24 homolog C, COPII component)
- SPAG7 (sperm associated antigen 7)
- KRT14 (keratin 14)
- FAU (FAU ubiquitin like and ribosomal protein S30 fusion)
- RPL3 (ribosomal protein L3)
- CBR4 (carbonyl reductase 4)
